CPC008 PC3 24H-vu0418946-2-10.0
Homo sapiens, Enrichr library LINCS L1000 Chem Pert

Set type: genes differentially expressed after treatment with a drug or compound
Resource: https://clue.io/

Up-regulated or higher (156):
MVB12B, JMJD7, CORO1A, GMFB, CFH, VWA7, DLGAP4, SOX11, LDB3, AHNAK, ACTG1, ERAL1, KDM4A, PRCP, BIRC2, PATJ, CREB3L1, EPHX2, TMEM230, CACNA1D, PCLAF, HTR5A, ARIH2, EPOR, LONP2,
ITSN1, KIF2C, PPWD1, PSMB8, CALU, IL21R, DTNA, PKP3, ARHGEF15, BEX4, NPEPL1, CACNG5, TAFAZZIN, LOXL1, HEBP1, COLGALT2, IFNGR1, ETV2, NOSIP, ABI2, CCDC106, B3GALT2, CDKN2D, AP2S1, DNAI7,
CEP85, NOX4, ESD, MPC2, OGFRL1, CDHR1, MIA2, ADCY2, PSIP1, KHDRBS3, ABHD2, CEP76, ENSA, MPZL1, ATP11A, ADCY9, ANKRA2, VAV3, DPM2, CEP68, HNF4G, BCR, NPHP4, EDEM3, CCDC25,
PPIL2, CMAS, TLCD3A, JPT2, COL4A3, ESR1, FOSL2, ERLIN1, SLC27A3, BCAT2, DNAH3, ITCH, CCL25, ADD1, AKT1, APOE, ATP5F1D, AZGP1P1, ADCYAP1, SORBS3, TMEM97, CCDC59, CDC25B, ASIC2, PPP1CC,
NFATC3, ATG9A, GRK6, GTF2H3, PTK2B, CTRB2, ABCA4, ABCA5, TRAPPC3, C11orf71, CUL9, CILP, FLJ42627, ASB4, WASHC3, CYP2R1, CEP72, BNIP3, EI24, NKAPD1, HAVCR1, ADH5, PRY, ASMTL, RPA1,
APEH, STIMATE, TAF4, P4HTM, UCP3, CAPN10, CLU, BAP1, TCP11L1, CRIM1, CASQ1, RREB1, GOLGA1, SIRT3, BTD, ACAA2, CPD, CALM3, CCHCR1, PAX4, ABI3BP, HOXA11, PLCE1, AK2, KAT7,
ERG, KCNJ1, ATXN10, ZC3H7B, TBC1D1, TBC1D9B

Down-regulated or lower (91):
ACTB ACTN4 ADAM3A ADAM5 AHCYL2 ALAD AMH ANAPC5 ANKHD1 ANKLE2 APOC2 ARF1 ASB1 ATG2B ATP5MJ ATP6V0A2 ATP6V1D ATP7A AURKA BABAM2 BAD BDH1 BEND5 BLNK BLOC1S1
BMP1 BMP2K CABIN1 CAPNS1 CAPRIN1 CD3G CD86 CDC14A CES3 CIB2 CLIC4 CLK4 CNOT4 COA1 CR2 CRB1 CTAG2 CYP1A1 DAXX DEGS1 DGKA DHRS7B DNAJC4 DOT1L DTNA
EED EID1 ELF4 EPO EVA1B FBXO5 FERMT2 FLNB FPGT GATA3 GFI1B GNA12 GNG11 GRB14 GRK3 GTPBP4 GYPB HESX1 IKBKE KCNK15 KDSR KIF14 LPGAT1 LSR MACF1
MYL9 NRAS NUP133 PRKACA QTMAN RAB31 STAT5B TIMM17B TMEM242 TPD52L2 UBE3C WDR26 WNT6 ZC2HC1C ZDHHC6 ZMYM2
